Idoxuridine_NCI-H596
Homo sapiens, Harmonizome dataset Tahoe Therapeutics Tahoe 100M Perturbation Atlas

Idoxuridine perturbation in NCI-H596 cell line (Tahoe Therapeutics)

Set type: drug perturbation
Association: gene-drug perturbation associations by differential expression of gene following drug perturbation
Measurement: gene expression by RNA-seq

Increased expression (100):
- PDE4D (phosphodiesterase 4D)
- GPC6 (glypican 6)
- KMT2E (lysine methyltransferase 2E (inactive))
- NDRG1 (N-myc downstream regulated 1)
- FN1 (fibronectin 1)
- GBE1 (1,4-alpha-glucan branching enzyme 1)
- AKAP12 (A-kinase anchoring protein 12)
- GLG1 (golgi glycoprotein 1)
- VIM (vimentin)
- EXT1 (exostosin glycosyltransferase 1)
- ITCH (itchy E3 ubiquitin protein ligase)
- PTPN12 (protein tyrosine phosphatase non-receptor type 12)
- DST (dystonin)
- TANC1 (tetratricopeptide repeat, ankyrin repeat and coiled-coil containing 1)
- HIVEP2 (HIVEP zinc finger 2)
- RPL11 (ribosomal protein L11)
- OSMR (oncostatin M receptor)
- HSP90AB1 (heat shock protein 90 alpha family class B member 1)
- PKM (pyruvate kinase M1/2)
- BAIAP2L1 (BAR/IMD domain containing adaptor protein 2 like 1)
- GAPDH (glyceraldehyde-3-phosphate dehydrogenase)
- ESYT2 (extended synaptotagmin 2)
- PPFIBP1 (PPFIB scaffold protein 1)
- GNPDA1 (glucosamine-6-phosphate deaminase 1)
- RERE (arginine-glutamic acid dipeptide repeats)
- P4HA1 (prolyl 4-hydroxylase subunit alpha 1)
- HMGA2 (high mobility group AT-hook 2)
- RAD51B (RAD51 paralog B)
- BPTF (bromodomain PHD finger transcription factor)
- RICTOR (RPTOR independent companion of MTOR complex 2)
- FNDC3B (fibronectin type III domain containing 3B)
- UBR5 (ubiquitin protein ligase E3 component n-recognin 5)
- HSP90B1 (heat shock protein 90 beta family member 1)
- BNIP3L (BCL2 interacting protein 3 like)
- PDE10A (phosphodiesterase 10A)
- ERO1A (endoplasmic reticulum oxidoreductase 1 alpha)
- DGKD (diacylglycerol kinase delta)
- ITGA6 (integrin subunit alpha 6)
- STC1 (stanniocalcin 1)
- PTK2 (protein tyrosine kinase 2)
- H3-3B (H3.3 histone B)
- ASPH (aspartate beta-hydroxylase)
- HSPA5 (heat shock protein family A (Hsp70) member 5)
- TPT1 (tumor protein, translationally-controlled 1)
- TBC1D22A (TBC1 domain family member 22A)
- ARID4B (AT-rich interaction domain 4B)
- CAMTA1 (calmodulin binding transcription activator 1)
- ZFAND3 (zinc finger AN1-type containing 3)
- SEPTIN2 (septin 2)
- LPP (LIM domain containing preferred translocation partner in lipoma)
- DLG1 (discs large MAGUK scaffold protein 1)
- SPAG9 (sperm associated antigen 9)
- MARCHF6 (membrane associated ring-CH-type finger 6)
- USP9X (ubiquitin specific peptidase 9 X-linked)
- WAC (WW domain containing adaptor with coiled-coil)
- ROCK1 (Rho associated coiled-coil containing protein kinase 1)
- KDM3A (lysine demethylase 3A)
- KANSL1 (KAT8 regulatory NSL complex subunit 1)
- JMJD1C (jumonji domain containing 1C)
- MAP4K4 (mitogen-activated protein kinase kinase kinase kinase 4)
- ARIH1 (ariadne RBR E3 ubiquitin protein ligase 1)
- ERRFI1 (ERBB receptor feedback inhibitor 1)
- GOLGA4 (golgin A4)
- RAD21 (RAD21 cohesin complex component)
- RBPJ (recombination signal binding protein for immunoglobulin kappa J region)
- NAMPT (nicotinamide phosphoribosyltransferase)
- KPNB1 (karyopherin subunit beta 1)
- CNOT2 (CCR4-NOT transcription complex subunit 2)
- RPL34 (ribosomal protein L34)
- HDLBP (high density lipoprotein binding protein)
- OGA (O-GlcNAcase)
- GCLC (glutamate-cysteine ligase catalytic subunit)
- TJP1 (tight junction protein 1)
- SRPK2 (SRSF protein kinase 2)
- SAMD4A (sterile alpha motif domain containing 4A)
- RBM39 (RNA binding motif protein 39)
- ZNF292 (zinc finger protein 292)
- NIPBL (NIPBL cohesin loading factor)
- CXCL8 (C-X-C motif chemokine ligand 8)
- KMT2C (lysine methyltransferase 2C)
- ZCCHC7 (zinc finger CCHC-type containing 7)
- RPS16 (ribosomal protein S16)
- GPHN (gephyrin)
- NAP1L1 (nucleosome assembly protein 1 like 1)
- DSCAM (DS cell adhesion molecule)
- HNRNPA1 (heterogeneous nuclear ribonucleoprotein A1)
- MED13L (mediator complex subunit 13L)
- EIF1 (eukaryotic translation initiation factor 1)
- CD44 (CD44 molecule (IN blood group))
- PTMA (prothymosin alpha)
- HERC4 (HECT and RLD domain containing E3 ubiquitin protein ligase 4)
- RPL23 (ribosomal protein L23)
- PRELID2 (PRELI domain containing 2)
- LAMB3 (laminin subunit beta 3)
- PGK1 (phosphoglycerate kinase 1)
- PCBP2 (poly(rC) binding protein 2)
- NCOA3 (nuclear receptor coactivator 3)
- SMYD3 (SET and MYND domain containing 3)
- SQSTM1 (sequestosome 1)
- PLCB1 (phospholipase C beta 1)

Decreased expression (100):
TRIO RPS6 GPRC5A ZBTB20 LMO7 NCOR1 EGFR LRBA RPL7 LDHA RPL37A RPS8 MYO1E ITGB1 NF1 TEAD1 GMDS SBF2 RPL31 POTEF ACTG1 EIF4A1 IGFBP3 AGAP1 PIAS1
NPM1 HSP90AA1 RPS3 FOXO3 RPS27A EFNA5 MYOF VOPP1 TMSB10 ANKRD12 YBX3 ASH1L HUWE1 TXNRD1 MYCBP2 MKLN1 VMP1 CANX PHLDA1 KTN1 HDAC9 EIF4G2 EEF2 PDIA3 TPM4
UBE2K MYO6 IGF2BP2 FHIT ASCC3 CSDE1 RPL26 TRA2A RNF149 PRKCA SLTM RPLP1 FTL ARRDC3 HDAC2 TIMP1 RPS12 FMNL2 APBB2 RPLP0 VCL MAP4 RORA ATRX IMMP2L
PDE8A SYNGAP1 RPL32 RPL12 ELL2 PABPC1 ANXA2 MACF1 PHF3 ANKRD11 MMAB B2M GOLGB1 RAB7A TSC22D2 MT2A LIMCH1 COL6A3 HSPA9 EZR APLP2 ARHGAP32 RPS13 HELZ DDX17
